Organism: Homo sapiens
Source: Enrichr library Disease Perturbations from GEO
Set type: genes differentially expressed in disease samples or models against controls
Resource: http://www.ncbi.nlm.nih.gov/geo/

Up-regulated or higher (297):
ABRACL, ACTB, ACTG1, ACTR3, ADAR, AEBP1, AGR2, AGR3, ALDOA, APOC1, ARF4, ARHGDIB, ARPC1B, ARPC2, ARPC3, ASPN, ATP1B1, ATP5F1E, ATP6AP2, AZGP1, BASP1, BGN, BZW2, C4A, C6orf62,
CA2, CALM2, CAP1, CCL19, CCT3, CD24, CD46, CD52, CD63, CD74, CDH1, CDK2AP1, CEACAM6, CFL1, CHCHD2, CIAO2A, CLIC1, COL10A1, COL1A1, COL1A2, COL3A1, COL5A1, COL5A2, COL6A3, COX6C,
COX7A2, COX8A, COXFA4, CPB1, CRABP2, CRIP1, CRISP3, CRNDE, CSTB, CTHRC1, CTSB, CXCL10, CXCR4, CYP4Z1, DBI, DDR1, DDX5, DEGS1, DHCR24, DSP, DYNLL1, DYNLT1, ECM1, EFHD1, ELOB,
EPCAM, ERBB2, ERH, F11R, FABP7, FN1, FTH1, GALNT7, GAPDH, GATA3, GGCT, GJA1, GNG5, GPR160, GTF2H2C, GTF3C6, H1-2, H2AC19, H2AC6, H2AZ1, H2BC12, H3P6, HACD3, HIF1A, HLA-A,
HLA-C, HLA-DPA1, HLA-DRA, HLA-DRB1, HLA-DRB5, HMGB2, HMGN1, HMGN2, HNRNPH1, HNRNPK, HSP90AA1, HSPA1A, HSPA5, HSPA8, HSPB1, HSPE1, IARS1, IER3, IER5, IFI30, IGFBP7, IGHG2, ITGAV, ITGB6, JPT1,
JTB, KDELR2, KPNA2, KRT18, KRT19, KRTCAP2, LAMB1, LAPTM4A, LAPTM4B, LAPTM5, LASP1, LCN2, LDHA, LOC100133583, LOC100272216, LOC100505497, LOC100505937, LOC100507328, LSM7, LUM, LYPLA1, LYZ, MAFB, MAGED1, MAL2,
MARCKSL1, MFSD1, MGP, MIEN1, MIF, MIR1244-3, MLPH, MMP12, MMP9, MORF4L2, MRPL13, MRPL3, MRPS21, MSMO1, MT-CO1, MT-CO2, MT2A, MUC1, MUCL1, MXRA5, MYL12B, NARS1, NAT1, NDRG1, NDUFAB1,
NDUFB4, NDUFB9, NDUFS6, NME7, NPTN, NUCKS1, OAT, OST4, PABPC1, PABPC3, PCNA, PCOLCE, PDIA6, PERP, PFN1, PFN2, PGAM1, PGK1, PIP, PKM, POSTN, PPDPF, PPIA, PPIB, PPIC,
PPP1R1B, PPT1, PRDX1, PRDX4, PSMA6, PSMB3, PTMA, PTTG1IP, RAB13, RAB1A, RAB31, RAB5IF, RAN, RARRES1, RPL19, RPL23A, RPL28, RPL36A, RPL39, RPN2, RPS15, RPS15A, RPS17, RPS18, RPS24,
RPS27, S100A11, S100A14, S100A16, S100A7, S100A8, S100A9, S100P, SAT1, SCGB2A1, SCGB2A2, SDC1, SDR16C5, SEC61G, SEPHS2, SERPINA3, SFRP2, SGK1, SH3BGRL, SHISA2, SLC12A2, SLC25A5, SLC39A6, SMA4, SNRPD2,
SNRPE, SNRPG, SOD1, SPARC, SPCS1, SPINT2, SPP1, SRGN, SRP14, SRP9, SSR2, SULF1, SUMO2, TACSTD2, TAGLN2, TCIM, TFF1, THBS2, TIMP1, TM9SF2, TMA7, TMEM258, TMEM45A, TMSB10, TMSB4X,
TOB1, TOMM5, TRPS1, TSPAN13, TSTD1, TUBA1A, TUBA1B, TUBA1C, TUBB4B, TXN, UCP2, UFC1, UGCG, UQCRB, UQCRQ, VAMP8, VCAN, VMP1, XBP1, YWHAB, YWHAQ, ZG16B

Down-regulated or lower (303):
RPL21, TIMP3, YWHAG, EIF3E, THRSP, RPL12, EIF4A2, RBP7, PMP22, LGALS1, SAA2, VWF, ADD3, TXNIP, EPHX1, MXRA7, CCDC3, PCYOX1, S100A10, EPB41L4A-AS1, SYNM, APCDD1, EPS8, RPS8, CYBRD1,
RSL24D1, PPARG, EEF2, RPL14, S100A4, DCN, KIT, RPL3, ACKR3, CAT, CAV2, MT-ND2, SRPX, CES1, RPL4, CXCL12, RPS21, PLIN1, MATN2, GPX4, TGFBR3, F13A1, MAOA, SCD, FSTL1,
CRYAB, NFIB, CYB5R3, SYNE3, PIGR, RPL7A, LPL, TMBIM1, ECRG4, RARRES2, DCAF6, PIK3R1, GSN, FMOD, VEGFD, VPS51, RPL13, NR3C1, ADIPOQ, EEF1B2, DEPP1, RASD1, PALM2AKAP2, RPS11, RPL34,
TMT1A, EMP1, RPL13A, RBP4, EEF1A1P9, IGKC, CCL14, GNG11, TIMP4, PAM, RPS29, RPS3A, PLPP3, SCARA5, AGPAT2, PLAAT3, MYADM, FERMT2, G0S2, PRXL2A, RNASE4, FABP4, SELENOP, CD36, SFRP1,
CEBPA, EFEMP1, RPL36, ACO1, LGALS3, IGLV1-36, ALDH2, PRDX6, GPX3, PPL, CEBPD, ARHGEF6, FAU, PFKFB3, UGP2, PLPP1, DDR2, RPLP2, ENPP2, CDIPT, RPL29, RPS26, ALDH9A1, VIM, IGLV2-23,
PPP1R1A, FMO2, PDK4, SEMA3G, HADH, RPL26, ZCCHC24, RPL27, AKR1C1, AMOTL2, PPA1, BNIP3L, SERINC1, RPL15, ITM2A, GYPC, FBN1, IGKV1OR2-108, RPL18, BTF3, GABARAPL3, FOS, LDHB, PLIN4, PCOLCE2,
ECHS1, RPL31, SERPINF1, LEP, NACA, ACTA2, PGM1, NSA2, ADIRF, ACSL1, EIF3L, CALB2, IGLV2-11, UBC, CD81, PHB2, FTL, RPS23, COX7A1, CCN5, TNXB, RPL9, GPAM, KLF4, ACACB,
IRS2, ADM, GPD1, S100A6, JCHAIN, AKR1C3, ZFP36, GAS1, PCK1, NDN, NCOA4, CFD, RPS5, HBA1, RPS9, TIMP2, KCTD12, IGK, A2M, RPL36AL, RND3, CS, TPT1, FAM13A, SORBS1,
KRT14, RPL35, PRKAR2B, GPX1, TRARG1, ADH1B, COL4A2, C3, CEBPB, CAV1, ITM2B, SLC25A3, CXCL14, NEK7, CHRDL1, ADAMTS5, RPLP0P6, TOMM7, ELOVL5, EPAS1, GHR, ACVR1C, EEF1G, RPL32, DPT,
ZBTB16, LYVE1, MTHFD1, SPRY2, FHL1, RPL23, EIF1, TGFBR2, CHCHD10, OXTR, UBA52, HBB, SGCE, SLC25A6, MYLK, CIDEC, MGST1, RACK1, TAGLN, MLIP, PLSCR4, GYG2, PFDN5, FBLN5, RPS25,
SERPING1, HLA-E, SASH1, TNS1, OGN, CRIM1, RPL11, CAVIN1, ECHDC3, AOC3, ADH5, CD302, CLEC3B, CST3, EGR1, NOP53, MFAP5, DGAT2, RNASE1, QARS, SPARCL1, RTN4, UBA2, CYAT1, ID4,
RPL5, MMD, ECM2, EBF1, DUSP1, RPS20, IGFBP6, MFAP4, ANXA1, FBL, EEF1A1, CDO1, AQP1, DPYSL2, MEST, EIF3G, COL15A1, RPL6, MGLL, PYGL, ZBTB4, LHFPL6, MYL9, RPL13AP6, ABCA8,
SCGB3A1, RPL22, HSP90AB1

Set: ductal carcinoma in situ DOID-0060074 human GSE21422 sample 605
Study: GSE21422
